# BRD-K50234570_-666_HEPG2_6.0_h_10.0_um

Organism: Homo sapiens
Source: Harmonizome dataset LINCS L1000 CMAP Signatures of Differentially Expressed Genes for Small Molecules
Set type: small molecule perturbation
Association: gene-small molecule associations by differential expression of gene following small molecule perturbation
Measurement: gene expression by L1000 assay

Increased expression (33):
- 1060P11.3
- ABHD4 (abhydrolase domain containing 4, N-acyl phospholipase B)
- BAG3 (BAG cochaperone 3)
- BTG2 (BTG anti-proliferation factor 2)
- CAB39 (calcium binding protein 39)
- CBS (cystathionine beta-synthase)
- CENPE (centromere protein E)
- CLTC (clathrin heavy chain)
- CNOT4 (CCR4-NOT transcription complex subunit 4)
- COL11A1 (collagen type XI alpha 1 chain)
- DDIT3 (DNA damage inducible transcript 3)
- DDIT4 (DNA damage inducible transcript 4)
- DNAJB1 (DnaJ heat shock protein family (Hsp40) member B1)
- DNAJB9 (DnaJ heat shock protein family (Hsp40) member B9)
- FBXO11 (F-box protein 11)
- HERPUD1 (homocysteine inducible ER protein with ubiquitin like domain 1)
- HMOX1 (heme oxygenase 1)
- HSPA13 (heat shock protein family A (Hsp70) member 13)
- HSPA1A (heat shock protein family A (Hsp70) member 1A)
- HSPA6 (heat shock protein family A (Hsp70) member 6)
- JUN (Jun proto-oncogene, AP-1 transcription factor subunit)
- LAMP1 (lysosome associated membrane protein 1)
- LBH (LBH regulator of Wnt signaling pathway)
- ME1 (malic enzyme 1)
- NGRN (neugrin, neurite outgrowth associated)
- NIBAN1 (niban apoptosis regulator 1)
- PXMP2 (peroxisomal membrane protein 2)
- SELENBP1 (selenium binding protein 1)
- SERPINH1 (serpin family H member 1)
- SHROOM2 (shroom family member 2)
- SLC1A4 (solute carrier family 1 member 4)
- SLC7A11 (solute carrier family 7 member 11)
- TXNIP (thioredoxin interacting protein)

Decreased expression (65):
ACTN1, ADD3, ADGRL2, AKAP12, AKT3, AMD1, AMIGO2, APOA1, ARHGAP29, C7, CCL19, CCN2, CDH1, CEACAM1, CHGB, CP, DCN, DEPTOR, DHRS2, DKK1, DLK1, DPYSL2, DPYSL3, DST, DUSP6,
EFHD2, ENC1, FERMT2, FGB, FGG, GJA1, HDAC9, HPGD, ID2, IER3, IL13RA2, KRT14, KRT19, KRT7, LAMC1, MAGEA3, MAGEA6, MAP7, MARCKS, MMP7, MMP9, NPM1, ORM1, PERP, QPCT,
RBP4, RFTN1, RGS4, RGS5, S100A9, SCG2, SERPINA1, SMNDC1, SOX9, SRC, TACSTD2, TM4SF1, TOX3, TPD52, VNN1
